Organism: Homo sapiens
Source: Enrichr library LINCS L1000 Chem Pert
Set type: genes differentially expressed after treatment with a drug or compound
Resource: https://clue.io/

Up-regulated or higher (45):
- KLHL20 (kelch like family member 20)
- ERG (ETS transcription factor ERG)
- ATP6V0E1 (ATPase H+ transporting V0 subunit e1)
- BCAT2 (branched chain amino acid transaminase 2)
- PPP1R17 (protein phosphatase 1 regulatory subunit 17)
- ARTN (artemin)
- ATP6V1F (ATPase H+ transporting V1 subunit F)
- C9 (complement C9)
- GNL3L (G protein nucleolar 3 like)
- ABHD2 (abhydrolase domain containing 2, acylglycerol lipase)
- ARID1A (AT-rich interaction domain 1A)
- ZNF862 (zinc finger protein 862)
- SLCO5A1 (solute carrier organic anion transporter family member 5A1)
- APRT (adenine phosphoribosyltransferase)
- DHRS12 (dehydrogenase/reductase 12)
- BABAM2 (BRISC and BRCA1 A complex member 2)
- CHAT (choline O-acetyltransferase)
- GPRASP3 (G protein-coupled receptor associated sorting protein family member 3)
- GNA15 (G protein subunit alpha 15)
- CCDC121 (coiled-coil domain containing 121)
- IGFBP1 (insulin like growth factor binding protein 1)
- ENPP4 (ectonucleotide pyrophosphatase/phosphodiesterase 4)
- ARHGDIA (Rho GDP dissociation inhibitor alpha)
- BCKDK (branched chain keto acid dehydrogenase kinase)
- NFX1 (nuclear transcription factor, X-box binding 1)
- RASGRF1 (Ras protein specific guanine nucleotide releasing factor 1)
- COL4A1 (collagen type IV alpha 1 chain)
- NR1H2 (nuclear receptor subfamily 1 group H member 2)
- STAMBP (STAM binding protein)
- GABRA4 (gamma-aminobutyric acid type A receptor subunit alpha4)
- RETREG2 (reticulophagy regulator family member 2)
- CEP83 (centrosomal protein 83)
- CSN1S1 (casein alpha s1)
- ARL4A (ARF like GTPase 4A)
- TMEM230 (transmembrane protein 230)
- KRIT1 (KRIT1 ankyrin repeat containing)
- AOAH (acyloxyacyl hydrolase)
- HADHA (hydroxyacyl-CoA dehydrogenase trifunctional multienzyme complex subunit alpha)
- CLPP (caseinolytic mitochondrial matrix peptidase proteolytic subunit)
- ERBB3 (erb-b2 receptor tyrosine kinase 3)
- DDB2 (damage specific DNA binding protein 2)
- DDX52 (DExD-box helicase 52)
- OLFML2B (olfactomedin like 2B)
- NRCAM (neuronal cell adhesion molecule)
- P4HA2 (prolyl 4-hydroxylase subunit alpha 2)

Down-regulated or lower (45):
- ITPKC (inositol-trisphosphate 3-kinase C)
- MTCL1 (microtubule crosslinking factor 1)
- ZSCAN16 (zinc finger and SCAN domain containing 16)
- CLEC16A (C-type lectin domain containing 16A)
- GUCY2C (guanylate cyclase 2C)
- PPP2R5D (protein phosphatase 2 regulatory subunit B'delta)
- KLHL9 (kelch like family member 9)
- PLK1 (polo like kinase 1)
- OR1D2 (olfactory receptor family 1 subfamily D member 2)
- ZNHIT1 (zinc finger HIT-type containing 1)
- TAX1BP1 (Tax1 binding protein 1)
- ZPBP (zona pellucida binding protein)
- SNX11 (sorting nexin 11)
- POLR1HASP (POLR1H antisense, pseudogene)
- SFRP1 (secreted frizzled related protein 1)
- CCP110 (centriolar coiled-coil protein 110)
- KCNJ5 (potassium inwardly rectifying channel subfamily J member 5)
- CASP1 (caspase 1)
- RPAIN (RPA interacting protein)
- XPNPEP3 (X-prolyl aminopeptidase 3)
- RAMP2 (receptor activity modifying protein 2)
- ERG (ETS transcription factor ERG)
- DOCK6 (dedicator of cytokinesis 6)
- AGER (advanced glycosylation end-product specific receptor)
- CEP131 (centrosomal protein 131)
- TCEAL4 (transcription elongation factor A like 4)
- ZNRF4 (zinc and ring finger 4)
- ZZZ3 (zinc finger ZZ-type containing 3)
- PEX11A (peroxisomal biogenesis factor 11 alpha)
- DNMT1 (DNA methyltransferase 1)
- ZSCAN12 (zinc finger and SCAN domain containing 12)
- SYNRG (synergin gamma)
- ATRAID (all-trans retinoic acid induced differentiation factor)
- TRIB3 (tribbles pseudokinase 3)
- ZZEF1 (zinc finger ZZ-type and EF-hand domain containing 1)
- CAPG (capping actin protein, gelsolin like)
- ZNF84 (zinc finger protein 84)
- ENDOU (endonuclease, poly(U) specific)
- ZYX (zyxin)
- ZNF93 (zinc finger protein 93)
- ZP2 (zona pellucida glycoprotein 2)
- ZNF839 (zinc finger protein 839)
- ZRSR2 (zinc finger CCCH-type, RNA binding motif and serine/arginine rich 2)
- MLEC (malectin)
- COPS7B (COP9 signalosome subunit 7B)

Gene list: CPC016 SKB 24H-clofarabine-10.0
